Organism: Homo sapiens
Source: Enrichr library LINCS L1000 Chem Pert
Set type: genes differentially expressed after treatment with a drug or compound
Resource: https://clue.io/

Up-regulated or higher (28):
- ADH5 (alcohol dehydrogenase 5 (class III), chi polypeptide)
- AFF1 (ALF transcription elongation factor 1)
- ALDH3A1 (aldehyde dehydrogenase 3 family member A1)
- AMDHD2 (amidohydrolase domain containing 2)
- ARFRP1 (ARF related protein 1)
- ARHGAP33 (Rho GTPase activating protein 33)
- ATP5MJ (ATP synthase membrane subunit j)
- AVEN (apoptosis and caspase activation inhibitor)
- B9D2 (B9 domain containing 2)
- BLCAP (BLCAP apoptosis inducing factor)
- CASP10 (caspase 10)
- CDC14B (cell division cycle 14B)
- CEP72 (centrosomal protein 72)
- CHRNG (cholinergic receptor nicotinic gamma subunit)
- CLCN7 (Cl-/H+ antiporter 7)
- DLEC1 (DLEC1 cilia and flagella associated protein)
- EHMT1 (euchromatic histone lysine methyltransferase 1)
- ENPP1 (ectonucleotide pyrophosphatase/phosphodiesterase 1)
- GINS2 (GINS complex subunit 2)
- HBB (hemoglobin subunit beta)
- LARP1 (La ribonucleoprotein 1, translational regulator)
- NOS3 (nitric oxide synthase 3)
- NVL (nuclear VCP like)
- OXA1L (OXA1L mitochondrial inner membrane insertase)
- PMPCA (peptidase, mitochondrial processing subunit alpha)
- RARB (retinoic acid receptor beta)
- SLC5A6 (solute carrier family 5 member 6)
- ST3GAL6 (ST3 beta-galactoside alpha-2,3-sialyltransferase 6)

Down-regulated or lower (11):
- P4HA2 (prolyl 4-hydroxylase subunit alpha 2)
- PTPN21 (protein tyrosine phosphatase non-receptor type 21)
- NRG1 (neuregulin 1)
- TAF1A (TATA-box binding protein associated factor, RNA polymerase I subunit A)
- KATNA1 (katanin catalytic subunit A1)
- ODR4 (odr-4 GPCR localization factor homolog)
- CCND2 (cyclin D2)
- MVB12B (multivesicular body subunit 12B)
- ATP2B2 (ATPase plasma membrane Ca2+ transporting 2)
- C1orf116 (chromosome 1 open reading frame 116)
- TJAP1 (tight junction associated protein 1)

Gene list: CPC005 PC3 24H-mbcq-10.0
